Cysteamine (hydrochloride)_NCI-H2122
Homo sapiens, Harmonizome dataset Tahoe Therapeutics Tahoe 100M Perturbation Atlas

Cysteamine (hydrochloride) perturbation in NCI-H2122 cell line (Tahoe Therapeutics)

Set type: drug perturbation
Association: gene-drug perturbation associations by differential expression of gene following drug perturbation
Measurement: gene expression by RNA-seq

Increased expression (100):
PDE4D, HSP90AA1, FN1, EFNA5, DSCAM, EXT1, LAMB3, DOCK5, IMMP2L, NPEPPS, DST, AKAP12, MYO1E, TRIO, ASPH, HMGA2, LMO7, MYCBP2, SMYD3, SAMD4A, DOCK4, GPC6, VCL, MYOF, FMNL2,
ZNF292, ERC2, OGA, SMURF1, EGFR, FAT1, ELL2, MMAB, AHNAK, ANXA2, ANKRD17, ZC3HAV1, MAML3, BACE2, NR3C1, IGF1R, TRAPPC9, MINDY2, MYH9, INHBA, NABP1, NCKAP1, MAML2, SMOC1, COL6A2,
TXNRD1, PDLIM5, HSPA8, ITPR2, RTN4, GBE1, TANK, KATNBL1, RBM39, ABL2, F3, GNB1, STC1, AGAP1, FHIP1A, MAGI2, NEDD4L, ANKIB1, PATJ, PRKG1, ANKHD1, PPP6R3, KANSL1, TJP1, CDC42BPA,
TANC2, PDE10A, DNAJC5, NUMB, USP53, LRBA, MAST4, MAP4K5, FOXP1, MCTP1, FLNB, ITGA2, PALM2AKAP2, GPHN, ARB2A, SRGAP1, CUL3, FNDC3A, HIVEP2, ITPRID2, MBNL1, SPSB1, CDK14, APP, AKT3

Decreased expression (100):
VIM, GRB10, HSP90B1, LAMC2, MUC16, FTL, CEMIP, KIF13B, PTMA, SPNS2, GCC2, ESYT2, SLMAP, ANKRD36C, CYP1B1, PTPN12, GPCPD1, CEACAM5, CCNL1, PGK1, SP100, CYP3A5, RPS6, MED13, PAFAH1B1,
PABPC1, IWS1, DDX60, AP3B1, TMPRSS4, SEMA3C, FOSL2, ACBD3, CALR, MYO6, TMEM123, TGFA, PLSCR1, GAPDH, MATR3, RPL19, RAB11FIP1, CLDN7, KTN1, GDF15, ACIN1, TMEM165, TOP1, ATF6, PMM2,
YBX1, HS6ST3, RCOR1, EPSTI1, IGFBP3, PPP2R5E, RPL23, IFIT3, STAT3, GOSR1, ARID5B, ZKSCAN1, SF3B1, ZNF185, RPS11, P4HB, PELI1, MAN2A1, GNAS, MGAT5, PHIP, ATOSA, MON2, RPL17-C18orf32, HNRNPH1,
TPI1, MDM2, CSTB, ADAM10, IFIT2, PREPL, ARHGAP21, S100A9, TIMP1, CTNNA1, HUWE1, P4HA1, SPDYA, GOLGA3, RPL35A, CD59, ADAR, PPP2R2C, UBR3, GOLM2, STAT1, THOC2, RBM47, INO80, ARFIP1
